Compound: meclocycline
Species: Homo sapiens
Database: DSigDB
Evidence: expression signature from Connectivity Map microarrays

Down in HL60 cells (1):
HGF

Up in HL60 cells (3):
- BACH1 (BTB domain and CNC homolog 1)
- EIF5 (eukaryotic translation initiation factor 5)
- GRIK1-AS2 (GRIK1 antisense RNA 2)

Down in PC3 cells (2):
NPM3, SUPT4H1

Up in PC3 cells (1):
CHAC1
